Organism: Homo sapiens
Source: Harmonizome dataset NIBR DRUG-seq U2OS MoA Box Gene Expression Profiles
Set type: drug perturbation
Association: gene-drug perturbation associations by differential expression of gene following drug perturbation
Measurement: gene expression by RNA-seq

Decreased expression (1):
- KLF16 (KLF transcription factor 16)

Gene list: AE-93-WW90_0.01uM
Dose=0.01uM, Piclamilast, Phosphodiesterase IV Inhibitors targeting PDE4C, ENPP4 (Novartis, 154575)
Link: https://pubchem.ncbi.nlm.nih.gov/compound/154575
